CPC014 A549 24H-BRD-K38615104-10.0
Homo sapiens, Enrichr library LINCS L1000 Chem Pert

Set type: genes differentially expressed after treatment with a drug or compound
Resource: https://clue.io/

Up-regulated or higher (145):
SERPINE1, NPHS1, MSX1, PLXNB2, TEAD3, IFT81, TFCP2, DPT, KCNJ12, TNFAIP8, TBX10, LOC145678, TFEB, CCL17, TMPRSS3, HSPA1L, ARHGAP19, GNAT1, ITGBL1, HACL2, INHBE, PVALB, PTPN22, LIMK2, IGFALS,
TAF6, TGM2, DDX28, SCYL3, PPFIBP2, KDM6A, RETSAT, HTT, ESR1, ITGB5, LAMP2, PHC1, TCF12, ADARB1, OLFML2B, LPCAT4, EDEM1, TGFBR2, IL17RC, ITIH4, NFIB, B9D2, IFNGR1, HUS1, PRDM5,
PPP2R5B, YIPF1, CYP2R1, SNHG20, PDE4DIP, NOX4, RAB3GAP2, ARHGAP33, QKI, ATXN1, XK, LMX1B, EN1, TM9SF1, FERMT2, KIF22, PIP, ITCH, LILRB3, WSB2, NARS1, ALDH1L1, IQSEC3, RASA1, NAV2,
MTMR7, IFNW1, ST8SIA3, ID4, TCF3, WNT7A, PPIA, PPFIBP1, TM4SF1, PVR, PRNP, NUDT18, EID1, ADRA2B, AGER, JUN, TGM5, TALDO1, ZNF407, MT1G, PRKCI, DIMT1, IGKC, INVS, SEC63,
CTAGE1, ADAMTS8, NR2E3, RENBP, IFI44L, IL22RA1, WDR59, KRT19P2, PRR14, RADX, SYNRG, KDM4A, WSB1, NBR1, BBIP1, ASAP2, IER3IP1, NRP1, OAZ2, RTN3, ARHGAP35, TCP10L3, NPAS2, TANC2, CDC14A,
DYNC1LI2, ICA1, TAOK2, IRS4, AGPAT5, EHD2, PRDM9, ANAPC5, LMO4, PCMT1, MEIS3P1, SLC27A3, NRXN2, HUNK, ADRA2A, MPP3, HNRNPA3, TBXA2R, ZKSCAN4, NOX1

Down-regulated or lower (163):
HMGCR, ASH1L, PHGDH, PLEKHM1, ATP9A, ATXN7L1, ESRRA, TNFRSF4, FBXO11, C9, CCL19, ELK4, UBE3B, GOLGB1, ARAP2, CFLAR, B4GALT3, DNAJB4, ZNF91, C6orf62, CIB2, EIF1AX, CELF2, CENPC, DDR1,
HIKESHI, TIMP2, GLI2, AMACR, FGA, CEP135, JMJD6, GRB10, CALM1, RAB27A, ABCA5, CARD10, COPS8, CLN3, CT62, UTP25, TMCO1, AP3S2, ZNF862, APBB2, NALF2, EVA1B, BTC, SH3BP5, CNNM1,
CHIC2, CREBL2, APEH, ARHGAP25, BAD, DNAJC22, CA12, MISP, ADCY10, CD59, CNTLN, HGF, CACNA1I, FKBP4, E2F4, AMZ2, KLHL21, ABCA6, BMP1, CHD3, THAP11, ESS2, EML3, CDC14B, CENPI,
BRCA2, HPRT1, APOC4, STAT5B, B3GALT1, CDKN2A, IQGAP1, HAND2, CDC25B, TBP, EIF4EBP2, NPC1, EXOSC5, EHD1, APOD, DAXX, CBL, BID, EXOC7, PSMD2, CRB1, HRH4, ETV7, CALML5, CARTPT,
BNC2, SCAND1, ADGRB3, CASKIN2, CCL5, DSP, BHLHE40, NGRN, CHI3L1, EPHA3, CHMP6, DNAJC4, ADAMTS9, HTR3B, RHOV, ARMH3, GNA11, HFE, AURKA, SLC35F6, TCEA2, ARID5B, HEG1, CTNND1, CEP83,
DMXL2, GP2, SYNGR3, QTMAN, TAF7L, AUP1, CHD9, SHB, AGL, USP14, BSPRY, MYL9, IL1A, MELK, PLS1, RAI14, POP4, ANKRD36BP2, EHMT1, GTF2E2, CNOT4, METRN, GATA3, HDGFL3, MAPKAPK5-AS1,
HOOK1, PLSCR1, HGD, ATP6V1D, EPHB2, PTK2B, FGFR2, SMC1A, CBFB, CNIH1, UBE2J1, CDKL5, DENR
